Organism: Homo sapiens
Source: Enrichr library LINCS L1000 Chem Pert Consensus Sigs
Set type: genes differentially expressed after treatment with a drug or compound
Resource: https://maayanlab.cloud/sigcom-lincs/#/Download

Up-regulated or higher (238):
MTFR1, HDHD5, TASOR2, FOXF2, GPI, CKAP4, CXCL13, EIF3B, AGR2, TNS3, TSPAN4, TGFBI, ENPP2, ATXN10, FBXO21, SLCO4A1, KRT7, REG1A, CXCL11, SERP1, SLC3A2, CPB1, IDO1, IPO13, CHAC1,
STC1, SPDL1, MAD2L1, PLA2G4A, TFRC, RNF6, PLXNB2, GLS, SMC1A, DMXL2, SDC1, HSPA4, SLIT2, FBLN1, CLGN, EPS8, PHTF2, KCNS3, TMEM158, MPRIP, PHACTR2, ILF2, NPY1R, KCNK3, PDGFC,
MMP1, GALE, YME1L1, ATF4, ADAMDEC1, TIMM13, SLC37A4, PELO, VEGFA, COL10A1, POLG2, COL11A1, ID1, ERBB3, ANXA10, ARNT2, HSPA14, ASPN, FBXO5, PTER, PRSS8, PMP22, AKAP11, ZNF146, MYC,
XPOT, SLC38A1, ITPR3, SLC1A5, TRIB3, RRM2, CSK, MRPS2, SNAI2, LSM5, TOX3, HPGD, CD320, PLOD2, CAMSAP2, GFPT1, SLC25A6, DAP, LONP1, CCND1, ACP5, RXYLT1, SLC39A14, ECT2, SEMA3C,
CDCP1, LIMCH1, GNA11, RAB38, GPNMB, PSAT1, CBX6, TGM2, TESK1, WASF1, MIOS, DDAH1, NUAK1, ZBTB35, MEST, LUM, GLRX2, TIMP3, PCK2, MRPL12, CAMKK2, RANBP1, CENPM, STEAP3, CD40,
IMP4, DNAJA3, PHGDH, P4HB, SNRPB, MET, TMEM14B, CDCA4, SMAD7, CDC42BPB, COMP, GCHFR, SHC1, DSE, TMEM123, LOXL2, DEK, PTPN3, MICAL2, BRD4, EIF1AX, FIS1, PCLO, KDM6A, MTHFD2,
CD2AP, PLAT, PLA2G7, FAM13A, HSPA9, CTBP2, SMAD1, NVL, BCHE, CHN1, SHMT2, EXT1, DEGS1, FGFR2, ELOVL6, CXCL9, MLPH, SEC24D, NUPR1, SOCS1, CKS1B, FKBP4, PAX5, CCL19, STK39,
CALD1, KIF14, GNG11, CLEC10A, KIF5B, DDX3X, CA2, CERK, NELL2, SEC16A, RGS13, PDE10A, POU2AF1, ARG2, SH3BP4, INPP5A, RIN2, CBS, PAK1IP1, JCHAIN, AXL, TENT4A, THAP7, CCNA2, DDIT4,
SMC4, ORC1, DEPTOR, CEBPG, G3BP1, SLC7A1, PYCR1, SLC38A2, CTH, PDSS1, FAM3C, MOCOS, AMIGO2, GREM1, LGR4, CNN3, ASPH, MMP9, TGFB1, NEDD4, SLC7A5, KIF23, NXN, IFRD2, ASNS,
VEGFC, CCNE2, PDZRN3, PTGES3, EEF1E1, MRPS12, SOCS2, LOX, UAP1, TFPI2, ESPL1, NRP1, LRRC15

Down-regulated or lower (248):
ABAT, ABCA8, ABCG2, ABHD4, ABLIM1, ACAA1, ACKR3, ACYP2, ADD3, ADH5, AGT, AHNAK, AK4, ALOX5AP, AMACR, AOC1, APOD, AQP1, AQP3, ARHGDIB, ARHGEF6, ASCL1, ATF3, ATG14, ATP1A2,
BAALC, BAG3, BAX, BBOX1, BCL3, BDH2, BHLHE41, BTG2, CAMK2N1, CD59, CD9, CDKN1B, CELF2, CGA, CHI3L1, CHL1, CHODL, CLDN10, CLDN8, CLU, CNOT4, COBL, CORO1A, COX4I1, COX6B1,
CRABP2, CRYAB, CX3CR1, CXCL8, CYBA, DAAM1, DCUN1D4, DDB2, DDX3Y, DEFB1, DHRS2, DHRS7, DLK1, DLST, DOK5, DRC9, DSG3, E2F2, EIF1AY, EIF3F, ELOVL2, ERAP2, ERG28, F8, FABP4,
FABP7, FAM107A, FAR2, FEZ1, FGF1, FGFBP1, FHL1, GABARAPL1, GABARAPL2, GABRP, GAS1, GATM, GLDC, GLIPR1, GLUL, GNA13, GOLGA8H, GPM6B, GSTM3, HBB, HERC5, HMOX1, HOPX, HSDL2, HSPA1A,
HSPB8, HTRA1, IER5, IFI27, IFI6, IFIT1, IFIT3, IFITM1, IGF1R, IL15, IL17RB, IL1RN, ITPKB, JUN, KCNMB4, KDM5D, KLF6, KLK10, KLK11, KLK6, KLK7, KRT1, KRT14, KRT23, KRT5,
KRT6A, KRT6B, LCN2, LGALS3, LMCD1, LPL, LRRN3, LY6D, MAL, MAOB, MAP1LC3B, MAPRE2, MGP, MX1, NCF2, NFAT5, NPC2, NRCAM, NRIP3, OAS1, OAS2, OPHN1, OPTN, OXTR, PADI2,
PDCD4, PDE4B, PDZK1, PDZK1IP1, PEG3, PELI2, PI3, PIK3IP1, PLCD1, PLIN3, PLSCR4, PMP2, PNMA2, PPP2R2B, PRKCQ, PROM1, PRR5L, PRUNE2, PTHLH, PTX3, RAB11FIP1, RAB29, RAB8B, RASA4, RASGRP1,
RBP1, RCAN1, RHOB, RPS4Y1, S100A10, S100A12, S100A7, S100A8, S100A9, SAP18, SCD5, SCG5, SCGB2A2, SCRG1, SELENOP, SELL, SERPINA3, SERPINA5, SERPINB5, SESN1, SIPA1L1, SKP1, SLPI, SMAD3, SNCA,
SORL1, SP110, SPOCK2, SPRR1B, SPRR2B, SPRR3, SQSTM1, SRI, SRPX, STK10, STOM, SYNM, SYT11, TACSTD2, TARBP1, TCN1, TCTN2, TF, TGFBR3, THBS4, TIMP4, TMEM140, TMEM255A, TMT1A, TNFAIP3,
TP53I3, TRIM22, TRIM29, TSPAN3, TTC39A, TUBA1A, TUBB2A, TUBB2B, TXNIP, UCHL1, UQCRH, VCL, VWA5A, WDTC1, WIPI1, XPO7, YPEL5, ZFP36, ZFP36L2, ZIC1, ZMAT3, ZW10, ZYX

Gene set: GDC-0199
